Organism: Homo sapiens
Source: Enrichr library LINCS L1000 Chem Pert
Set type: genes differentially expressed after treatment with a drug or compound
Resource: https://clue.io/

Up-regulated or higher (78):
- ADA (adenosine deaminase)
- ADAM18 (ADAM metallopeptidase domain 18)
- ADGRG1 (adhesion G protein-coupled receptor G1)
- AKAP13 (A-kinase anchoring protein 13)
- AP2S1 (adaptor related protein complex 2 subunit sigma 1)
- ARHGAP33 (Rho GTPase activating protein 33)
- ATG4A (autophagy related 4A cysteine peptidase)
- ATP2B3 (ATPase plasma membrane Ca2+ transporting 3)
- ATP6V0E1 (ATPase H+ transporting V0 subunit e1)
- AURKA (aurora kinase A)
- AVEN (apoptosis and caspase activation inhibitor)
- BAG3 (BAG cochaperone 3)
- BSPRY (B-box and SPRY domain containing)
- C11orf71 (chromosome 11 open reading frame 71)
- C5 (complement C5)
- CARMIL1 (capping protein regulator and myosin 1 linker 1)
- CBLL1 (Cbl proto-oncogene like 1)
- CCDC59 (coiled-coil domain containing 59)
- CD44 (CD44 molecule (IN blood group))
- CHD5 (chromodomain helicase DNA binding protein 5)
- COL4A3 (collagen type IV alpha 3 chain)
- CORO1A (coronin 1A)
- CPOX (coproporphyrinogen oxidase)
- CUL9 (cullin 9)
- DICER1 (dicer 1, ribonuclease III)
- DISC1 (DISC1 scaffold protein)
- ESR1 (estrogen receptor 1)
- GCLC (glutamate-cysteine ligase catalytic subunit)
- GJD2 (gap junction protein delta 2)
- HEMK1 (HemK methyltransferase 1, mitochondrial release factors N(5)-glutamine)
- HNF4G (hepatocyte nuclear factor 4 gamma)
- HNRNPA3 (heterogeneous nuclear ribonucleoprotein A3)
- HSP90B1 (heat shock protein 90 beta family member 1)
- IDH3B (isocitrate dehydrogenase (NAD(+)) 3 non-catalytic subunit beta)
- IER3IP1 (immediate early response 3 interacting protein 1)
- ITGA10 (integrin subunit alpha 10)
- JMJD7 (jumonji domain containing 7)
- KIF18B (kinesin family member 18B)
- KLHL21 (kelch like family member 21)
- KRT31 (keratin 31)
- LHX1 (LIM homeobox 1)
- MNAT1 (MNAT1 component of CDK activating kinase)
- MPP3 (MAGUK p55 scaffold protein 3)
- MSX1 (msh homeobox 1)
- NOS2 (nitric oxide synthase 2)
- NPRL3 (NPR3 like, GATOR1 complex subunit)
- PDK3 (pyruvate dehydrogenase kinase 3)
- PHGDH (phosphoglycerate dehydrogenase)
- PLP1 (proteolipid protein 1)
- PLS3 (plastin 3)
- PLSCR2 (phospholipid scramblase 2)
- PRCP (prolylcarboxypeptidase)
- PTK2B (protein tyrosine kinase 2 beta)
- PTPN22 (protein tyrosine phosphatase non-receptor type 22)
- PYGL (glycogen phosphorylase L)
- RASA1 (RAS p21 protein activator 1)
- RIMS2 (regulating synaptic membrane exocytosis 2)
- RNF167 (ring finger protein 167)
- RPAIN (RPA interacting protein)
- SLC29A1 (solute carrier family 29 member 1 (Augustine blood group))
- SOS2 (SOS Ras/Rho guanine nucleotide exchange factor 2)
- SUV39H1 (SUV39H1 histone lysine methyltransferase)
- UBE2C (ubiquitin conjugating enzyme E2 C)
- UBQLN2 (ubiquilin 2)
- UTP14A (UTP14A small subunit processome component)
- WSB1 (WD repeat and SOCS box containing 1)
- ZNF586 (zinc finger protein 586)
- ZNF787 (zinc finger protein 787)
- ZNF93 (zinc finger protein 93)
- ZNHIT1 (zinc finger HIT-type containing 1)
- ZNHIT3 (zinc finger HIT-type containing 3)
- ZNHIT6 (zinc finger HIT-type containing 6)
- ZPBP (zona pellucida binding protein)
- ZRSR2 (zinc finger CCCH-type, RNA binding motif and serine/arginine rich 2)
- ZSCAN12 (zinc finger and SCAN domain containing 12)
- ZSCAN16 (zinc finger and SCAN domain containing 16)
- ZYX (zyxin)
- ZZEF1 (zinc finger ZZ-type and EF-hand domain containing 1)

Down-regulated or lower (59):
HPRT1, ATXN2L, ASF1B, ARID5B, CNOT4, ECD, CRIPT, CTRL, BOP1, HFE, BRCA2, CCDC33, NGRN, CRYGC, SMNDC1, CNOT6, BTG3, CEP57, FMO2, CASKIN2, CDK3, CDK10, GNG11, ACOX1, APOOL,
CCND3, CENPS, ATRX, AMACR, DLGAP1, BRCA1, CASP10, AGA, MVB12B, OXA1L, DEGS1, ALDOC, PRY, ATP6V1D, ADAM28, STAT5B, SATB1, CD47, CD4, BHLHE40, ACTB, BRD4, PAFAH1B3, CLN3, CES3,
ATP5F1D, ADGRE5, NRG1, CHD3, MIIP, CD3G, APOC4, EAF2, ADRB3

Gene list: CPC006 NCIH596 6H-auranofin-10.0
